# Pink1 KO mouse GSE60413 sample 2263

Organism: Mus musculus
Source: Enrichr library Gene Perturbations from GEO
Set type: genes differentially expressed after knockdown, knockout, mutation or overexpression of the named gene
Resource: http://www.ncbi.nlm.nih.gov/geo/

Up-regulated or higher (349):
0710001D07Rik, 1200015M12Rik, 130004C03, 1700001G17Rik, 1700007F19Rik, 2010109K09Rik, 2310008B10Rik, 2310029O18Rik, 2310035P21Rik, 2310039F13Rik, 2310067E19Rik, 2600002B07Rik, 2610027H17Rik, 2610028D06Rik, 2610028L16Rik, 2810455B08Rik, 2900017F05Rik, 2900022M07Rik, 2900042A17Rik, 2900064B16Rik, 2900076A13Rik, 2900092N22Rik, 4432414F05Rik, 4732416N19Rik, 4733401A01Rik,
4833412C15Rik, 4833414E09Rik, 4833423F13Rik, 4930548G14Rik, 4930595D18Rik, 4933411D12Rik, 4933425B07Rik, 5033425G24Rik, 5330406M23Rik, 5330423I11Rik, 5330428N10Rik, 5330434G04Rik, 5430400D12Rik, 5430434F05Rik, 5730406G12Rik, 5830407P18Rik, 5830443J22Rik, 5830474E16Rik, 5930427L02Rik, 6030445D17Rik, 6030451C04Rik, 6330415B21Rik, 6330418B08Rik, 6330419E04Rik, 6430590A07Rik,
6430597G12RIK, 6530403M18Rik, 6530409C15Rik, 6720407P12Rik, 6720418B01Rik, 6720475J19Rik, 6720477C19Rik, 6820402I19Rik, 7530414M10Rik, 8030425K09Rik, 8030447M02Rik, 8030448K23Rik, 8030494B02RIK, 8430437O03Rik, 9030607L20Rik, 9130007G19Rik, 9130009I01Rik, 9130022E09, 9330154F10Rik, 9330177L23RIK, 9430034N14Rik, 9430047G12Rik, 9430064K01Rik, 9430082L08Rik, 9530029O12Rik,
9530059O14Rik, 9630002A11Rik, 9630010G10Rik, 9930024M15Rik, A130009I22Rik, A130010C12Rik, A130019P10Rik, A230058F20Rik, A230071A22Rik, A330076H08Rik, A430061O12Rik, A430081F14RIK, A730073F16RIK, A830091E24, A930004J17Rik, AA407107, AA408456, AA409368, Adam6b, Adgrf5, Ago2, AI120166, AI225934, AI428301, AI451458,
AI480624, Akap9, Ambra1, Ankrd11, Ankrd68, Apoc3, Arap2, Arhgef37, Atg4c, Atosa, AU018552, AU018740, AU019157, AU019559, B130065D12Rik, B2m, B930053N05Rik, Bach2, BB045044, BB211804, BC046401, Bltp2, Brd4, C030004M13Rik, C030007I01Rik,
C030044O21Rik, C130068B02Rik, C130090I23Rik, C130098B18Rik, C2cd3, C77097, C77406, C77673, C79741, C80068, C80258, C81608, C920008N22Rik, Cabp7, Calcb, Camk2a, Ccdc70, Ccn2, Cd300lg, Cd74, Chat, Chd4, Cidea, Clasp1, Cldn34d,
Cldn5, Cnmd, Col17a1, Crebbp, Crybb1, Csta2, Cwh43, Cyp2f2, Cyp3a11, Cyp3a13, Cyp3a25, Cyp3a44, Cytl1, D030041H20RIK, D10Ertd638e, D10Ertd709e, D10Ertd761e, D11Ertd717e, D13Ertd324e, D15Ertd30e, D15Wsu126e, D17Ertd165e, D19Ertd132e, D19Ertd409e, D1Ertd646e,
D1Ertd75e, D230044B12Rik, D530037H12Rik, D5Buc30e, D630030B22Rik, D7Ertd495e, D8Ertd51e, D930050J11, D9Ertd256e, Dab2ip, Ddhd2, Ddx3y, Ddx4, Defb19, Dgki, Dguok, Dlg4, Dlgap2, Dnajb14, DXErtd242e, Dync1h1, E030016H06Rik, E130002L11Rik, E130014H10Rik, E330018D03RIK,
E330022O07, E330024J20Rik, E430024C06RIK, Ebi3, Eddm13, Ercc6, Eva1a, Fam162b, Fam171a2, Fam81a, Fat3, Fbxo41, Fga, Flnb, Flt3l, Folr1, Ftcd, Fyco1, Gas2l3, Gask1b, Gbp10, Gh, Gkn3, Glo1, Gm10482,
Gm12992, Gm15527, Gm16740, Gm19313, Gm19648, Gm19710, GM19773, GM20034, Gm20747, Gm2682, Gm38457, Gm4432, Gm6030, Gm7420, Gm9484, Gm9779, Gp1ba, Gprin3, Gpx2, Gsdmcl-ps, Gucy2c, H2-L, H2-Q10, Hcn1, Heg1,
Hinfp, Hoxd4, Hsf2, Hspb6, Htr1d, Igh-VJ558, Igkj1, Igtp, Irgm2, Kcnb1, Klkb1, Lcn3, LOC100048884, LOC100503146, LOC552873, LOC552902, LOC552904, LOC552911, LOC553093, Lrrc45, Lrrc7, Lypd6b, Mael, Malat1, Med13l,
Mepe, Mir124-2hg, Mir138-2, Mirlet7b, Mug1, Mup7, Ncoa7, Nfic, Nipsnap3a, Npas2, Npas4, Nyx, Obscn, Oprk1, Ovgp1, Pdcd5-ps, Pde4d, Pilrb1, Pmch, Pomc, Ppp1r9a, Prl, Proc, Psmb11, Rab5c,
Rdh9, Rnf169, Rsph10b, Samd12, Sbp, Scn1a, Serpina1c, Serpind1, Sgce, Sh3rf2, Slc12a9, Slc17a6, Slc18a3, Slc6a1, Smarca4, Snhg11, Sox8, Speer8-ps1, Srrm2, Srrm4os, Stap2, Stk25, Syt14, Tacr1, Taf15,
Tbc1d4, Tbx2, Tek, Tenm1, Tex22, Tia1, Tmem260, Tnrc18, Tph2, Trpc5, Tsc1, Tsen2, Ttc16, Ubn1, Ubr4, Vwf, Xkr6, Xlr4b, Xpa, Xrn1, Zer1, Zfp458, Zfp551, Zfp867

Down-regulated or lower (251):
Cfap263 Fcrl2 Rai2 Gamt Dnajb13 Gm19816 Nr4a3 Pcdhb13 Cacng1 4933409L14Rik 4921521D15Rik Tpm2 Fam241a AU022793 D4Ertd628e Depp1 Slc25a35 E330020D12Rik Cpz Srsf10 Stk33 Mid1 Tuft1 H2ac23 Gm6936
Pbk Rnf38 Hspa1a Fosl2 Ecscr 4930578I06Rik Dusp14 BC062258 Gm8350 Cdca5 Pcsk1 Cyp3a41b Gpat2 Rnd3 Gm21953 Ms4a10 Fabp7 Xirp1 Folh1 Gabrr2 C030046G05 Gm19990 Rmst D11Ertd729e Lhx5
Junb Bnipl Gm12072 Mef2b Dmkn Gm3893 H3c15 Dusp6 Prr35 Mki67 Ccdc107 Gm10710 Slc4a5 BC038268 Gdf10 Slc6a16 Vmn1r148 Cyp2r1 GM19831 H4c11 Acy3 A2m Pdyn Mag Ccdc87
Crhr1 Shisa2 GM4250 Gpr15lg Ppp1r14a Fxyd1 Rgs1 Anxa4 4933404K08Rik Ecrg4 Apol7a Clta Hmga2-ps1 Cfap300 Egr2 Kcnj13 C030015A19Rik Gm20083 Hspa1b Cdkn1a Klf2 Lyrm7 H3c14 Tex26 Btg2
Hnrnpu Tmem132c Avp Il17b Depdc7 Syt9 Fos Tmem45a2 Cd99 Litchi Bambi 1700012B09Rik Cd24a BC024137 Olfml3 Il13ra2 S100a9 Fam219a Otx2os1 Igfbp2 Lyz2 Alas2 4930554C24Rik Pdlim2 Cep83os
4930579P08Rik 4930444A19Rik Guca2a Krtap11-1 Tiparp C80865 Gjb1 Sult3a1 Cyp2a5 Slfn3 Arc Spata21 Tuba3b Apold1 Hbb-b1 Klk6 Ogn 4632428C04Rik Gm9900 Pi4k2b Cdk1 Ttr Dmxl1 Tex52 Cldn2
Pamr1 5830405M20Rik 2310043L19Rik 4930505N22Rik Nfu1 Gm16201 Zglp1 Catspere2 Mmp20 Gm13032 Ccl27b Gm19500 Trim13 Ccl27al Mcm2 Timd4 Sertad4b 2210408I21Rik Serpinf1 Emx2 Sp8 Pink1 Xist Nrn1l Vstm4
Nhlh1 Klra3 Spata31f1b Lgi4 4933424G06Rik Dnajb1 Gm3892 Calml4 Hbb-b2 Fam163a Sstr5 Gm2192 Gpr18 Tekt1 Gdnf Sbsn 5430402E10Rik 9330118A15Rik Casq2 Reg1 Kcng4 Ccdc182 Mest Actl7a Krt77
Dct 4930458D05Rik Pcdhb8 Homer3 Gm14632 Dr1 Ada Foxp1 Nxt2 Ube2c Rsrp1 Midn A330094K24Rik Egr4 Spp1 Ccdc136 Gm9895 Aldh1l1 Klk8 Dynlrb2 4933416O17Rik 4632433K11Rik Gstt2 Nr4a1 Arhgef39
A930002H02Rik Lum Fosb C030023E24Rik 2610306M01Rik Tmprss11a Kcne2 Pla2g5 Pvalb Spsb4 Prl2a1 Hba-a2 Plekhf1 Cyp11b1 2010320O07Rik Casp4 Or5p57 Rrm2 Insm1 Slc30a2 Pdk4 4930517N10Rik 9530056K15Rik Vmn1r53 1700072H12Rik
BC100530

Study: GSE60413
